Set: CPC006 AGS 6H-pp-110-22.2
Species: Homo sapiens
Database: Enrichr library LINCS L1000 Chem Pert
Set type: genes differentially expressed after treatment with a drug or compound
Resource: https://clue.io/

Up-regulated or higher (134):
- ABCC5 (ATP binding cassette subfamily C member 5)
- ABI2 (abl interactor 2)
- ADA (adenosine deaminase)
- AFG3L2 (AFG3 like matrix AAA peptidase subunit 2)
- AGO2 (argonaute RISC catalytic component 2)
- AKAP17A (A-kinase anchoring protein 17A)
- AKR1C3 (aldo-keto reductase family 1 member C3)
- ALDH7A1 (aldehyde dehydrogenase 7 family member A1)
- ALG12 (ALG12 alpha-1,6-mannosyltransferase)
- AP1S1 (adaptor related protein complex 1 subunit sigma 1)
- AQP7 (aquaporin 7)
- C6orf62 (chromosome 6 open reading frame 62)
- CALU (calumenin)
- CAPN10 (calpain 10)
- CARD10 (caspase recruitment domain family member 10)
- CARD8 (caspase recruitment domain family member 8)
- CCT6A (chaperonin containing TCP1 subunit 6A)
- CDC42EP4 (CDC42 effector protein 4)
- CDH3 (cadherin 3)
- CEP164 (centrosomal protein 164)
- CEP76 (centrosomal protein 76)
- CHN2 (chimerin 2)
- CHP2 (calcineurin like EF-hand protein 2)
- CNOT1 (CCR4-NOT transcription complex subunit 1)
- CNPPD1 (cyclin Pas1/PHO80 domain containing 1)
- COL4A3 (collagen type IV alpha 3 chain)
- COMMD8 (COMM domain containing 8)
- COPS7B (COP9 signalosome subunit 7B)
- COPS8 (COP9 signalosome subunit 8)
- CTSB (cathepsin B)
- CTSL (cathepsin L)
- CUL4B (cullin 4B)
- CXCR5 (C-X-C motif chemokine receptor 5)
- CYP2A7P1 (cytochrome P450 family 2 subfamily A member 7 pseudogene 1)
- CYTH2 (cytohesin 2)
- DAPK3 (death associated protein kinase 3)
- DCTD (dCMP deaminase)
- DPT (dermatopontin)
- DSP (desmoplakin)
- DSTNP2 (DSTN pseudogene 2)
- DTX2 (deltex E3 ubiquitin ligase 2)
- DUSP6 (dual specificity phosphatase 6)
- DYRK1B (dual specificity tyrosine phosphorylation regulated kinase 1B)
- EIF3M (eukaryotic translation initiation factor 3 subunit M)
- ELK4 (ETS transcription factor ELK4)
- ENPEP (glutamyl aminopeptidase)
- EPS15 (epidermal growth factor receptor pathway substrate 15)
- ERBB3 (erb-b2 receptor tyrosine kinase 3)
- ERG28 (ergosterol biosynthesis 28 homolog)
- ESM1 (endothelial cell specific molecule 1)
- FCN1 (ficolin 1)
- FOSL2 (FOS like 2, AP-1 transcription factor subunit)
- FRZB (frizzled related protein)
- FZD9 (frizzled class receptor 9)
- GABBR2 (gamma-aminobutyric acid type B receptor subunit 2)
- GNL3L (G protein nucleolar 3 like)
- GPER1 (G protein-coupled estrogen receptor 1)
- GTF2H2B (general transcription factor IIH subunit 2B (pseudogene))
- GUF1 (GTP binding elongation factor GUF1)
- HIC2 (HIC ZBTB transcriptional repressor 2)
- HIP1R (huntingtin interacting protein 1 related)
- HNRNPA3 (heterogeneous nuclear ribonucleoprotein A3)
- HUNK (hormonally up-regulated Neu-associated kinase)
- HUS1 (HUS1 checkpoint clamp component)
- IDUA (alpha-L-iduronidase)
- IGHM (immunoglobulin heavy constant mu)
- IL16 (interleukin 16)
- IL5RA (interleukin 5 receptor subunit alpha)
- JMJD7 (jumonji domain containing 7)
- JUN (Jun proto-oncogene, AP-1 transcription factor subunit)
- KATNA1 (katanin catalytic subunit A1)
- KCNK5 (potassium two pore domain channel subfamily K member 5)
- KDM5B (lysine demethylase 5B)
- KLHL35 (kelch like family member 35)
- KNG1 (kininogen 1)
- KRIT1 (KRIT1 ankyrin repeat containing)
- L1CAM (L1 cell adhesion molecule)
- LAG3 (lymphocyte activating 3)
- LHCGR (luteinizing hormone/choriogonadotropin receptor)
- MAP2K2 (mitogen-activated protein kinase kinase 2)
- MEIS3P1 (Meis homeobox 3 pseudogene 1)
- MLEC (malectin)
- MT1G (metallothionein 1G)
- MTMR7 (myotubularin related protein 7)
- NBR1 (NBR1 autophagy cargo receptor)
- NCR3 (natural cytotoxicity triggering receptor 3)
- NOP14-AS1 (NOP14 antisense RNA 1)
- NPAS1 (neuronal PAS domain protein 1)
- NPHP1 (nephrocystin 1)
- NPHP4 (nephrocystin 4)
- NR0B1 (nuclear receptor subfamily 0 group B member 1)
- NR0B2 (nuclear receptor subfamily 0 group B member 2)
- NR4A2 (nuclear receptor subfamily 4 group A member 2)
- NRXN3 (neurexin 3)
- NSUN5P1 (NSUN5 pseudogene 1)
- PHKA1 (phosphorylase kinase regulatory subunit alpha 1)
- PLEKHH3 (pleckstrin homology, MyTH4 and FERM domain containing H3)
- POLR1HASP (POLR1H antisense, pseudogene)
- PPFIBP2 (PPFIB scaffold protein 2)
- PPIA (peptidylprolyl isomerase A)
- PPP1R17 (protein phosphatase 1 regulatory subunit 17)
- PRKCI (protein kinase C iota)
- PRPH (peripherin)
- PRR14 (proline rich 14)
- PSMD11 (proteasome 26S subunit, non-ATPase 11)
- PTGES (prostaglandin E synthase)
- PTMA (prothymosin alpha)
- PTPN21 (protein tyrosine phosphatase non-receptor type 21)
- PTPRJ (protein tyrosine phosphatase receptor type J)
- RTCB (RNA 2',3'-cyclic phosphate and 5'-OH ligase)
- RTN3 (reticulon 3)
- TAOK2 (TAO kinase 2)
- TAX1BP1 (Tax1 binding protein 1)
- TBC1D1 (TBC1 domain family member 1)
- TM4SF1 (transmembrane 4 L six family member 1)
- TM6SF1 (transmembrane 6 superfamily member 1)
- TPT1P8 (TPT1 pseudogene 8)
- UBR7 (ubiquitin protein ligase E3 component n-recognin 7)
- USP15 (ubiquitin specific peptidase 15)
- ZNF783 (zinc finger protein 783)
- ZNF787 (zinc finger protein 787)
- ZNF79 (zinc finger protein 79)
- ZNF821 (zinc finger protein 821)
- ZNF839 (zinc finger protein 839)
- ZNF84 (zinc finger protein 84)
- ZNF93 (zinc finger protein 93)
- ZNHIT1 (zinc finger HIT-type containing 1)
- ZNHIT2 (zinc finger HIT-type containing 2)
- ZNHIT3 (zinc finger HIT-type containing 3)
- ZNHIT6 (zinc finger HIT-type containing 6)
- ZNRF4 (zinc and ring finger 4)
- ZP2 (zona pellucida glycoprotein 2)
- ZPBP (zona pellucida binding protein)
- ZRSR2 (zinc finger CCCH-type, RNA binding motif and serine/arginine rich 2)

Down-regulated or lower (117):
HTRA1, GGTLC2, GLP1R, GGA2, AKR1B1, BSPRY, LOC644450, GNA15, NPM1, ASMT, AMT, CHI3L1, BCAT1, AMZ2, LINC01565, EIF2B3, GTF2E2, EPB41L2, CDC27, ARID1A, HLTF, COBLL1, CRYZL1, GPR22, APOO,
H3C11, HLF, ADCY2, ANKRD36BP2, AGFG2, FPGT, HEMK1, PYGL, CCL18, CACYBP, ACSBG1, APOE, ARHGAP25, DHRS2, EEF1G, B3GAT3, CIAO3, ATRN, AQP3, DSCC1, IL1R1, CACNA1I, MBOAT7, ANKRA2, ADCY1,
IGFBP2, GINS3, DNAL4, ESRRA, CAPRIN1, ALX3, FNDC3A, DNAJC9, GJB5, HCG4, CHMP1B, SH3BP5, ANXA5, DKC1, FAM13A, NREP, CASP10, IKBKE, FAM149B1, NPRL2, H6PD, GLP2R, APEH, BCLAF1, CD84,
NUP160, CENPM, EML3, ACTB, CREB1, IGFBP1, GULP1, FDFT1, NMT1, CTNNA1, NTRK2, KLHL21, P4HTM, COPZ2, CLDN7, DICER1, FKBP4, ARHGAP35, ASAP3, CRABP1, ATXN7L1, CNNM1, HDAC6, ICAM3, RFX5,
ERVMER34-1, HLA-DMA, CHD7, AAK1, PDLIM1, AGBL5, PTK2B, AQP1, CHMP6, EED, ARID5B, PDIA6, ATP6V1D, GNAS, ASIC2, TCERG1, CENPE
